TUBGCP6
Homo sapiens, CM4AI KOLF21J CRISPRi Gene Perturbation Atlas, Harmonizome

Up-regulated genes (79):
CNKSR2 EIF2B2 CREB3L4 PGM2 DDHD2 MBNL3 ENOX1 PRTG CAMKK2 MTRR YWHAQ TLE5 ABHD13 SOCS5 SF3B1 EEPD1 RNF122 CRADD PFDN5 SGK3 WBP1L NCKAP5 TMOD2 TSPAN10 ANKRD36C
RGS14 MPV17L2 PAF1 EDC3 DOLPP1 OSBPL10 GTF3C3 TRPV1 ZNF557 ZNF786 PRUNE2 MTHFSD LRRC39 VPS52 FURIN DDR2 ZBED8L GLMP THAP3 WDR77 KLC2 HACL1 MORC4 VMA12 SHQ1
ZNF621 ZNF329 STAM2 TRIP6 ADORA2B VAMP4 TMEM63C NAA50 DEF6 ZSCAN23 MCOLN2 HASPIN VGF MMP16 MYCT1 S100A10 ALDH2 TM7SF2 SPRED3 TRMT13 TRHDE PI4KA CLDN15 NRG1 IER5
SLC38A2 ALDOA ATAD1 SNAPC5
